Gene list: CPC018 A549 24H-lasalocid sodium salt-10.0
Species: Homo sapiens
Database: Enrichr library LINCS L1000 Chem Pert
Set type: genes differentially expressed after treatment with a drug or compound
Resource: https://clue.io/

Up-regulated or higher (86):
- CDK2 (cyclin dependent kinase 2)
- YIPF1 (Yip1 domain family member 1)
- GABBR2 (gamma-aminobutyric acid type B receptor subunit 2)
- DLGAP4 (DLG associated protein 4)
- HTR3A (5-hydroxytryptamine receptor 3A)
- NFKB2 (nuclear factor kappa B subunit 2)
- CYSLTR2 (cysteinyl leukotriene receptor 2)
- FLT1 (fms related receptor tyrosine kinase 1)
- DNMT3L (DNA methyltransferase 3 like)
- XPNPEP2 (X-prolyl aminopeptidase 2)
- CHRDL1 (chordin like 1)
- PCDH1 (protocadherin 1)
- GNB5 (G protein subunit beta 5)
- CD4 (CD4 molecule)
- C2CD5 (C2 calcium dependent domain containing 5)
- HDC (histidine decarboxylase)
- BUB1 (BUB1 mitotic checkpoint serine/threonine kinase)
- NAXD (NAD(P)HX dehydratase)
- NCR3 (natural cytotoxicity triggering receptor 3)
- NPBWR2 (neuropeptides B and W receptor 2)
- PNLIPRP2 (pancreatic lipase related protein 2 (gene/pseudogene))
- NR2F6 (nuclear receptor subfamily 2 group F member 6)
- CALM1 (calmodulin 1)
- PPP6R1 (protein phosphatase 6 regulatory subunit 1)
- SNCA (synuclein alpha)
- DHX38 (DEAH-box helicase 38)
- CHEK2 (checkpoint kinase 2)
- MAP2K2 (mitogen-activated protein kinase kinase 2)
- CDK10 (cyclin dependent kinase 10)
- ZZEF1 (zinc finger ZZ-type and EF-hand domain containing 1)
- POLE2 (DNA polymerase epsilon 2, accessory subunit)
- CHCHD7 (coiled-coil-helix-coiled-coil-helix domain containing 7)
- PMPCA (peptidase, mitochondrial processing subunit alpha)
- CFH (complement factor H)
- CLDN7 (claudin 7)
- RARB (retinoic acid receptor beta)
- AKR1C2 (aldo-keto reductase family 1 member C2)
- CA12 (carbonic anhydrase 12)
- RPS6 (ribosomal protein S6)
- B9D2 (B9 domain containing 2)
- HSD17B11 (hydroxysteroid 17-beta dehydrogenase 11)
- ECEL1 (endothelin converting enzyme like 1)
- MSH6 (mutS homolog 6)
- CLPX (caseinolytic mitochondrial matrix peptidase chaperone subunit X)
- COCH (cochlin)
- ZYX (zyxin)
- FBN1 (fibrillin 1)
- CBLL1 (Cbl proto-oncogene like 1)
- GREM2 (gremlin 2, DAN family BMP antagonist)
- ATP2A3 (ATPase sarcoplasmic/endoplasmic reticulum Ca2+ transporting 3)
- GHR (growth hormone receptor)
- ADAMTS8 (ADAM metallopeptidase with thrombospondin type 1 motif 8)
- ITGB3 (integrin subunit beta 3)
- CBFA2T2 (CBFA2/RUNX1 partner transcriptional co-repressor 2)
- GAR1 (GAR1 ribonucleoprotein)
- MEIS3P1 (Meis homeobox 3 pseudogene 1)
- PMP22 (peripheral myelin protein 22)
- GUF1 (GTP binding elongation factor GUF1)
- CDH3 (cadherin 3)
- EPS8 (EGFR pathway substrate 8, signaling adaptor)
- NBR1 (NBR1 autophagy cargo receptor)
- MTMR7 (myotubularin related protein 7)
- ASMT (acetylserotonin O-methyltransferase)
- HNRNPA3 (heterogeneous nuclear ribonucleoprotein A3)
- DENND2D (DENN domain containing 2D)
- NRG1 (neuregulin 1)
- APEH (acylaminoacyl-peptide hydrolase)
- UTP25 (UTP25 small subunit processome component)
- NOTCH1 (notch receptor 1)
- AMOT (angiomotin)
- NPM1 (nucleophosmin 1)
- AK2 (adenylate kinase 2)
- EPN2 (epsin 2)
- DPM2 (dolichyl-phosphate mannosyltransferase subunit 2, regulatory)
- ST3GAL6 (ST3 beta-galactoside alpha-2,3-sialyltransferase 6)
- SERPINE1 (serpin family E member 1)
- IGFBP1 (insulin like growth factor binding protein 1)
- LINC03124 (long independently transcribed non-coding RNA 3124)
- CCL25 (C-C motif chemokine ligand 25)
- CLN5 (CLN5 lysosomal BMP synthase)
- ABL1 (ABL proto-oncogene 1, non-receptor tyrosine kinase)
- BTF3P11 (basic transcription factor 3 pseudogene 11)
- TERF2IP (TERF2 interacting protein)
- CRISP1 (cysteine rich secretory protein 1)
- AP3S2 (adaptor related protein complex 3 subunit sigma 2)
- CASP10 (caspase 10)

Down-regulated or lower (71):
- ASB8 (ankyrin repeat and SOCS box containing 8)
- DVL3 (dishevelled segment polarity protein 3)
- PEA15 (proliferation and apoptosis adaptor protein 15)
- EID1 (EP300 interacting inhibitor of differentiation 1)
- CHD3 (chromodomain helicase DNA binding protein 3)
- FRMPD4 (FERM and PDZ domain containing 4)
- CD8A (CD8 subunit alpha)
- COL8A1 (collagen type VIII alpha 1 chain)
- ARL3 (ARF like GTPase 3)
- PVRIG (PVR related immunoglobulin domain containing)
- ASXL2 (ASXL transcriptional regulator 2)
- ATF4 (activating transcription factor 4)
- BRCA2 (BRCA2 DNA repair associated)
- ATP6V0E1 (ATPase H+ transporting V0 subunit e1)
- EIF4A1 (eukaryotic translation initiation factor 4A1)
- OXCT1 (3-oxoacid CoA-transferase 1)
- CIB2 (calcium and integrin binding family member 2)
- GAS2 (growth arrest specific 2)
- GNG11 (G protein subunit gamma 11)
- HOXA11 (homeobox A11)
- CCL5 (C-C motif chemokine ligand 5)
- HSPA13 (heat shock protein family A (Hsp70) member 13)
- KCTD5 (potassium channel tetramerization domain containing 5)
- ITIH4 (inter-alpha-trypsin inhibitor heavy chain 4)
- DIAPH2-AS1 (DIAPH2 antisense RNA 1)
- LAX1 (lymphocyte transmembrane adaptor 1)
- MTDH (metadherin)
- ITGA2 (integrin subunit alpha 2)
- EPHB1 (EPH receptor B1)
- CCDC92 (coiled-coil domain containing 92)
- TCEA2 (transcription elongation factor A2)
- PTPA (protein phosphatase 2 phosphatase activator)
- ACTR5 (actin related protein 5)
- DSP (desmoplakin)
- CD86 (CD86 molecule)
- ECHDC1 (ethylmalonyl-CoA decarboxylase 1)
- DPYD (dihydropyrimidine dehydrogenase)
- IFNA14 (interferon alpha 14)
- EHMT1 (euchromatic histone lysine methyltransferase 1)
- GALE (UDP-galactose-4-epimerase)
- DNASE1L1 (deoxyribonuclease 1 like 1)
- MELK (maternal embryonic leucine zipper kinase)
- SIRT5 (sirtuin 5)
- PAPPA2 (pappalysin 2)
- DHRS2 (dehydrogenase/reductase 2)
- CDC14A (cell division cycle 14A)
- CENPS (centromere protein S)
- AKR1C3 (aldo-keto reductase family 1 member C3)
- HHEX (hematopoietically expressed homeobox)
- AHNAK (AHNAK nucleoprotein)
- ELK4 (ETS transcription factor ELK4)
- TBPL1 (TATA-box binding protein like 1)
- APBB2 (amyloid beta precursor protein binding family B member 2)
- GTF2E2 (general transcription factor IIE subunit 2)
- CETN2 (centrin 2)
- TBC1D16 (TBC1 domain family member 16)
- ITSN1 (intersectin 1)
- PHC1 (polyhomeotic homolog 1)
- FAM182B (family with sequence similarity 182 member B)
- AP1S1 (adaptor related protein complex 1 subunit sigma 1)
- DNAH17 (dynein axonemal heavy chain 17)
- IL27RA (interleukin 27 receptor subunit alpha)
- EPS8L1 (EPS8 signaling adaptor L1)
- PTK2B (protein tyrosine kinase 2 beta)
- LDB3 (LIM domain binding 3)
- BIN3-IT1 (BIN3 intronic transcript 1)
- KDELR2 (KDEL endoplasmic reticulum protein retention receptor 2)
- NQO1 (NAD(P)H quinone dehydrogenase 1)
- COL4A3 (collagen type IV alpha 3 chain)
- NSUN5P1 (NSUN5 pseudogene 1)
- PSMC6 (proteasome 26S subunit, ATPase 6)
